# Zmpste24 Deficiency mouse GSE25257 sample 533

Organism: Mus musculus
Source: Enrichr library Gene Perturbations from GEO
Set type: genes differentially expressed after knockdown, knockout, mutation or overexpression of the named gene
Resource: http://www.ncbi.nlm.nih.gov/geo/

Up-regulated or higher (355):
1110059G10Rik, 1810009A15Rik, 2410006H16Rik, 4921524J17Rik, Abce1, Acsl5, Acyp2, Adamts5, Adamts1, Adm, Akirin2, Anp32e, Anxa3, Ap3s1, Arl6ip5, Asnsd1, Aspn, Atp5f1e, Atp5mj, Atp5mk, Atp5pd, Atp5pf, Atp5po, Atp6ap1, Atp6ap2, Bag1,
Basp1, BC094435, Bmp4, Bzw1, C1qtnf3, Cacybp, Calm2, Cbfb, Ccdc90b, Cd24a, Cd59a, Cd9, Cdk1, Cdkn2a, Cdo1, Cetn2, Cetn3, Cfdp1, Chordc1, Cited2, Ckap2, Cks2, Clk1, Clptm1l, Cmpk1,
Cnih1, Cnpy4, Col11a1, Col2a1, Col3a1, Col5a2, Col8a1, Cops2, Cops5, Cox7a2, Coxfa4, Cpe, Creld2, Crip1, Crip2, Csde1, Cthrc1, Ctla2a, Ctsh, Cxcl12, Cyb5a, Cyp1b1, Dancr, Dcaf13, Ddx3x,
Dek, Dnaja1, Dnajb11, Dnajb4, Dpysl2, Dusp1, Dynlrb1, Dynlt1a, Dynlt3, Efemp1, Eif2s2, Eif2s3x, Eif3e, Eif3j1, Eif4a2, Elovl5, Emc2, Emg1, Erdr1x, Erh, Etfa, Ezh2, Fam98a, Fam98b, Fat1,
Fbn1, Fbn2, Fcf1, Fgf7, Fhl2, Fkbp3, Fkbp7, Fmod, Fst, Fstl1, Fuca1, Fxyd5, Gas5, Gdi2, Ghitm, Ghr, Glrx, Gm10709, Gm11847, Gm12191, Gm13363, Gm13430, Gm14419, GM20253, Gm2223,
GM3601, Gm4076, Gng10, Gng12, Gnl3, Golga7, Gpx3, Gpx8, Grem1, Gstp1, Gyg1, H19, H3f3a, H3f5, Hdac2, Hmgb1, Hmgn2-ps1, Hmgn3, Hnrnpa2b1, Hnrnpll, Hnrnpu, Hpf1, Hsd17b12, Hsp90b1, Hspa5,
Hspd1, Id1, Id2, Ier3ip1, Ifrd1, Igf1, Igf2, Igfbp2, Igfbp4, Inhba, Irs1, Itm2a, Itpripl2, Kdelr1, Kpna2, Krt19, Lamp2, Larp4b, Lce1h, LHFP, Llph, Lox, Lrrc58, Lum, Lxn,
Ly6a, Lyz1, Lyz2, Mad2l1, Magoh, Magt1, Marcks, Marcksl1, Mbnl1, Mbtps2, Mcts1, Mdfic, Mest, Mfap5, Mgp, Mir100hg, Mirlet7d, Mmadhc, Mmp13, Mmp2, Pfn2, Mrfap1, Myh10, Myl6, Naa20,
Naa50, Naca, Nae1, Nap1l1, Ndufa3, Ndufa5, Ndufb3, Nedd4, Ngdn, Nme1, Nptn, Nrep, Nsfl1c, Nudc, Nup35, Ogn, Id3, Ostc, Pabpc4, Paip2, Pbdc1, Pcna, Pdcd5, Pdgfc, Pdia3,
Penk, Pfdn4, Pgrmc1, Phf5a, Phldb2, Picalm, Pigp, Plagl1, Plcxd2, Plod2, Ccn3, Pmaip1, Pnp, Polr2k, Polr2m, Pomp, Pop4, Ppic, Ppid, Prl2c2, Prrx2, Cap1, Psma3, Psmc6, Psmd6,
Ptgr1, Ptx3, Pmp22, Rab5c, Ranbp1, Rap1b, Rbm7, Rbms1, Rbmxl1, Rcan2, Rian, Rnd3, Rnf145, Rpl23, Rpl26, Rpl31-ps12, Rpl31-ps17, Rpl36a, Rpl37a, Rpl4, Rps24, Rps25, Rps26, Rps3a1, Rrm2,
Rsl1d1, Rxylt1, Scoc, Sec61g, Selenok, Sema3c, Septin11, Septin7, Serinc1, Serpinb6b, Serpine1, Serpine2, Serpinh1, Set, Sfr1, Sfrp2, Sfrp4, Sh3bgrl, Slc38a2, Slc38a4, Slirp, Smpdl3a, Snai2, Snap47, Snhg1,
Snhg4, Snhg8, Snord104, Snord47, Snrnp27, Snrpb2, Snrpe, Snrpg, Snx7, Spcs1, Sptssa, Srp54a, Srp9, Srsf5, Stmn1, Strn3, Sub1, Sucla2, Sumo1, Sumo2, Taf13, Tbca, Tceal8, Tfpi, Thbd,
Thbs2, Timm17a, Timp3, Tma7, Tmed9, Tmem128, Tmem165, Tmx1, Tnmd, Trappc1, Trappc6b, Tspan3, Tspan6, U90926, Uba52, Ugdh, Ugp2, Uqcrb, Uqcrh, Vapa, Vbp1, Vdac3, Vkorc1, Vti1b, Xist,
Zbtb35, Zc2hc1a, Zfas1, Zranb2

Down-regulated or lower (245):
3000002C10Rik, Acot10, Acot7, Acta1, Actg1, Actg2, Actn1, Actn4, ADSS, Ak2, Akirin1, Akr1b1, Aldoa, Antxr2, Anxa5, Arfgap1, Arhgdib, Dok1, Asah1, Asns, Atf5, Atp6v0c, Aurkaip1, B2m, Bex3,
Bgn, Bnip3, Bsg, Bst2, Cald1, Cav1, Cavin2, Cavin3, Ccl2, Ccl7, Ccn2, Cd44, Cdipt, Cdkn1a, Cfl1, Chchd2, Ckb, Clic4, Cnn1, Col4a1, Col4a2, Col6a3, Cope, Cox14, Cox4i1,
Cox5a, Crabp1, Crlf1, Cryab, Csrp1, Cst3, Ctsb, Cyba, Cyc1, Dctn3, Ddit4, Ddx3y, Dpt, Drap1, Dstn, Ecscr, Eef1g, Efhd2, Eif2s3y, Eif3c, Eif3i, Eif5a, Elobl, Eno1b, Erg28,
Etfb, Eva1b, Fam162a, Fdps, Fhl1, Fkbp1a, Flna, Flot1, Galnt18, Gapdh, Gask1b, Gfus, Gm10268, Gm10269, Gm12481, GM19420, Gm5805, Gm9790, Gpi1, Grina, Gsn, Gsto1, H1f0, H2-L, H2ac23,
H2bc4, Hdac1, Higd2a, Hsp90ab1, Hspa1b, Htra1, Ifi27, Ifi35, Ifitm2, Ifitm3, Igfbp3, Igfbp6, Il1rl1, Ilk, Inhbb, Isg15, Itm2c, Itpr3, Kcnj11, Ldha, Lgals3bp, LOC100503055, LOC100504128, Loxl1, Loxl3,
Lrp10, Lrrc15, Ly6e, Fez1, Mcpt8, Mfge8, Mif, Mmp23, Mmp3, Mrps12, Mrps6, Msrb1, Mt2, Mtch1, Mxra8, Myadm, Myl9, Ndufa10, Ndufs5, Ndufv3, Nupr1, Oaf, Oaz1, Pcolce, Pdlim2,
Pdpn, Pfn1, Pgam1, Pgk1, Phgdh, Pkm, Plat, Plin2, Postn, Ppia, Ppp1r14a, Ppp1r18, Prelid1, Prg4, Pkd2, Prr13, Psat1, Psmd8, Ptp4a2, Ran, Rbp1, Rflnb, Cck, Ripk3, Rnf149,
Romo1, Rpl10a, Rpl11, Rpl13, Rpl13a, Rpl14, Rpl17, Rpl28, Rpl3, Rpl35, Rpl39-ps1, Rpl7a, Rplp2, Rps10, Rps15a, Rps16-ps2, Rps19, Rps20, Rps21, Rps27l, Rps29, Rps3, Rps6, Rps7, S100a11,
S100a4, S1pr3, Sars1, Scd2, Scpep1, Sdhb, Selenow, Septin9, Serpinf1, Spp1, Sh3kbp1, Shisa5, Slc25a1, Slc25a3, Slc2a1, Slfn2, Snx17, Snx24, Snx9, Sod3, Srm, Srp72, Stmp1, Supt5, Tecr,
Tes, Tgfb1i1, Thy1, Tmem259, Tnfrsf12a, Tnn, Tomm40, Tpi1, Tpm1, Tpm4, Tuba4a, Twist2, Ubc, Uqcrc1, Vcp, Vim, Vps26c, Ykt6, Zfp593, Zmpste24

Study: GSE25257
